# BMP2K

Organism: Homo sapiens
Source: Harmonizome dataset LINCS L1000 CMAP CRISPR Knockout Consensus Signatures
Set type: gene perturbation
Association: gene-gene associations by differential expression of gene A following perturbation of gene B
Measurement: gene expression by L1000 assay

BMP2 inducible kinase. This gene is the human homolog of mouse BMP-2-inducible kinase. Bone morphogenic proteins (BMPs) play a key role in skeletal development and patterning. Expression of the mouse gene is increased during BMP-2 induced differentiation and the gene product is a putative serine/threonine protein kinase containing a nuclear localization signal. Therefore, the protein encoded by this human homolog is thought to be a protein kinase with a putative regulatory role in attenuating the program of osteoblast differentiation. Two transcript variants encoding different isoforms have been found for this gene. [provided by RefSeq, Jul 2008] (NCBI Entrez Gene Database, 55589)

Increased expression (250):
ATF3 MAL LTF RGCC POU2AF1 CSTA ID3 BAMBI HSPB1 PCNA MZB1 S100A9 CD9 CLEC11A S100A7 CD3D ABCG2 GPRC5A DEFB1 ACTA2 CD58 S100A8 H1-0 CDH1 DKK1
ELF3 RIPK4 FXYD2 CLTB HSPA1A EMP1 SERPINB1 KLK10 CNTN1 RHCG S100A14 RAB25 ECM1 HMGCS1 CEMIP LCN2 DNTT ETHE1 CTSH S100A10 GUK1 GPX3 CHAC1 MME JPT1
C3 TASP1 ZMYM2 JUP CKS2 GRB7 ITM2C SNRPB ARPC3 BLVRB SAT1 H1-10 TRIM29 REEP5 SORBS3 POLR1D PMM2 GMFG ADA ITM2A CA12 RAMP1 IGFBP2 LCK HSD17B8
VAMP8 EFNA1 ZBED2 KLK8 BCAS3 BIK MAP4K4 ZNF185 LPAR6 ADM ITGB4 S100P TRIM16 ABCC3 PITX1 IFT20 GLRX FOLR1 SLC39A4 PLIN3 CRIP1 KYNU CARHSP1 FABP5 PDZK1IP1
AKR1C3 NPIPB3 RSL1D1 GYPC BBLN CRYAB KRT6B DDR2 COX7A1 MREG SLPI PTGDS PPP1R15A TACSTD2 RRAS PKP1 JUNB CDH6 MAFB FGFBP1 BBOX1 CXCL2 S100A11 CXCL8 MVP
MRPS16 MTUS1 SKIC8 EGR1 SMOX RNH1 REG1A TSC22D1 PGD ASS1 ABCG1 SLC2A3 SERPINB2 LGALS2 NQO1 CDKN1A CD27 UQCRC2 AKR1A1 TSPAN1 SLC1A1 HTRA1 TOB1 EMX2 METRN
PTEN CHI3L2 SLC1A5 TMEM230 CD52 TBC1D8 KLF6 BLNK PSMB8 TMC5 SERPINA1 DNAJB9 HLA-DMB ZNF430 STK24 IER3 CLDN7 NXT1 ALDH3B1 MGMT LMO2 TSPO FGB NPY KLK11
SASH3 RGS10 POLR2I RHOC ICAM2 FLRT3 MMP9 ABHD4 CAMK2N1 DSTN IER5 PSMB9 SLC25A37 CD55 TNFAIP3 PWP1 CTSD LAMB3 CD79A ALOX5AP COG7 MPST GLUL GRN IL1RN
AKR1B10 COG2 PHB1 GSTZ1 YBX3 CIB1 SSR4 AKAP8L PSMD9 ALDH3A1 AKR1C2 CXCL13 PMEPA1 CFAP20 LCP1 MAFF MRPL23 C1orf54 LYRM4 CRNN OGDHL IGLL1 KCTD12 RALY AREG
FYB1 SLC7A11 H2AC25 RALA FOS MED6 BUD31 MUC5B SPRR3 RHOH ST18 SMCO4 KLK6 CYP24A1 CHST15 DPH5 TUBB2A TCTN2 NDUFB1 AHCY PRKAB1 IGFBP6 COPZ2 SLC7A5 MRPL57

Decreased expression (250):
DNAJA3, DPYSL3, STK10, GOLGA8A, NBPF10, NCAM1, SUPV3L1, TPD52, GRIA2, MYBL1, HYOU1, TDO2, SCG5, DCLK1, SH3BGRL, CNN3, EIF4G1, COL4A5, GOLM1, LUM, SUB1, CDC42EP3, LRRC17, MAP7, RTN2,
BEX1, PDZRN3, PCSK1, ADGRL2, TGFBR3, TMEM158, SCGB2A2, CPB1, CADPS2, SORL1, MARCKS, COL11A1, CELSR1, ITPR1, C2CD5, SCUBE2, CLGN, PLA2G2A, PLOD2, AZGP1, GYG1, BCHE, NTRK2, CCL8, PAFAH1B1,
RTN3, APLP2, IL13RA2, ADGRA3, QSOX1, CADM1, SEC14L1, CFH, LRIG1, MACF1, ELAPOR1, WT1, LAPTM4B, PNPLA6, NETO2, ALCAM, LOX, PLXNC1, TARDBP, NR2F1, POGLUT2, FABP4, SLC35E2B, RNASE1, NOTCH2,
BRD4, TSPYL5, PIK3R1, EIF5A, NOVA1, ENPP4, ADO, SPAG16, SMARCA2, FRY, SNX7, SLC6A8, LMO3, FAM120A, PDE10A, UGT2B17, SYNC, HMGCS2, GBE1, AHDC1, SFRP1, KRT23, SLC38A1, ENPP1, PRKACB,
REV1, HNMT, GLS, ASCL1, PIP, TXNDC9, KCNK3, CD40, ANOS1, ERLIN2, DMD, DDAH1, MCTP1, NDC80, MEIS2, GATA6, WWTR1, CRP, CYP2A6, MTCL1, KANK1, PYGL, CEP170, GNA11, COL3A1,
CEP15, INHBE, PKP2, PTGER4, SEMA3C, HS2ST1, ANKS1A, SLITRK5, MCTP2, SUCLG2, FNDC3B, SEMA4C, SLC25A13, PBX3, PDPK1, TLE4, HCRT, WLS, ZDHHC13, EOGT, ZMIZ1, HSD17B2, ACADVL, APOD, ENO3,
WASL, PSIP1, BNIP3, PDIA4, MICAL2, GSTM3, RAB8A, HERC2, KRAS, ENC1, NIT1, PLAGL1, CYP2B6, SETBP1, PRTN3, CCL5, EFR3A, STAU2, RBPJ, MBL2, BTBD3, TOMM34, HNRNPU, EREG, LEPROTL1,
GSAP, DNMT1, HMGN5, SAMHD1, SRI, TMED5, ATP13A2, NAA15, ATP2A2, AUTS2, INPP5A, GAS1, UBE2N, TGOLN2, ERAP1, SCGB1D2, MANSC1, UBE3B, TXNIP, ORC1, NFIB, DST, MINPP1, HNRNPA3, RERE,
SNX10, DIRAS3, LGR5, ADGRL3, CCDC91, RNF144A, SNTB1, STON1, ALDH1B1, SPTBN1, ADCY2, P4HA1, SRPX, SCAMP4, ATP8B4, C1orf21, NAV2, SERBP1, TMEM45A, ZBTB16, NELL2, TRPS1, SACS, PTGIS, PLAAT1,
GOLGA8H, PRKDC, ANKRD27, PGAP1, CDH11, SMARCA1, TENT4A, GNAS, HERC5, OGT, NR5A2, SNAP25, NID1, ABCC10, CASP10, HOXB6, TIPRL, OSBPL10, LRP5, SIDT2, INPP4A, MBNL1, GSTA1, BICRAL, ADH1B

Link: https://ncbi.nlm.nih.gov/gene/55589
